Organism: Homo sapiens
Source: Harmonizome dataset CMAP Signatures of Differentially Expressed Genes for Small Molecules
Set type: small molecule perturbation
Association: gene-small molecule associations by differential expression of gene following small molecule perturbation
Measurement: gene expression by microarray

Increased expression (100):
ELK1, FLII, KCND3, INPP5E, HYI, CASD1, MOCOS, KYNU, FICD, PSG9, TAP2, MMP19, MTAP, LINC00339, ADCY2, FMOD, SMG5, COX15, ABHD3, PRMT2IP, DIDO1, RNASEL, JRKL, LY6E, CNNM2,
IBTK, MADCAM1, GALNT8, PADI4, CRHR2, TRIB3, APAF1, ZIM2, PIGL, ALAS1, TM7SF2, CLEC7A, MAP3K9, DAO, MMP25, EMX1, MBOAT7, TAS2R1, SLC35A3, CLEC4M, FGD1, CELA3A, MX1, XAB2, CTH,
GPR107, TSPAN32, RNF216, ASAP3, GPR27, USF2, CRABP2, TMEM164, CTIF, GUSBP3, SLC17A9, RNASE1, TRPM2, GABBR1, AGRP, DSE, STAT1, GSDME, IFIT1, GPSM2, RHPN1-AS1, TLR5, PSG3, HFE, PIP5K1B,
PDE1C, RABL6, RANBP3, ESR2, ADISSP, MOCS2, GNAZ, ZC3H7B, CHAC1, RNASE3, LY96, ROBO4, ARHGAP33, XPO4, NEFH, MED31, FRY, GABPB1, SLC1A7, MYO1B, ZNF219, MYT1, RAB3IL1, CCPG1, GABRG2

Decreased expression (99):
MEIS2, KLF2, FAM222B, RFWD3, PES1, PGS1, TMEM45A, TIMM10, LMNB1, CLDN15, GTF2IRD1, ARAP3, CD2AP, COG7, GBE1, RAPGEF6, UBR7, NARF, CYTIP, DNAJC3, ABT1, NCOA4, MFHAS1, MUTYH, TSEN34,
GPR137B, TOGARAM1, IP6K1, MEA1, KDM3A, SNX10, LBR, MGA, RARS1, THAP11, CD69, SLN, BNIP3, ANKRD40, ZNF395, SLC39A4, TNFRSF1B, P4HA1, SLC6A13, TIPIN, RRAGA, AKT1, MCMBP, MSL1, HCAR3,
PAFAH1B3, SAMSN1, ADM, ASB13, ZNF536, DPYSL2, SAC3D1, DIXDC1, GCHFR, MPV17, FBXO5, MAPK3, STRA13, IPCEF1, MFSD12, NDRG1, NCF1C, MAFB, PFKFB3, HILPDA, STAR, RGS2, PTPN9, GBA1LP, TREM1,
ANXA6, MYLIP, CCNE2, NR1D2, FCGR2B, PNRC1, CASP8AP2, HELLS, CLK3, GSTCD, MTMR11, PRPF3, TRIB1, PCNA, ANKZF1, IRF2, AATF, ERMP1, BCORL1, NACC2, TUBA1A, PRKCD, MAP2K1, PCMTD2

Gene list: clotrimazole-1549
